5248896-838
Homo sapiens, Harmonizome dataset CMAP Signatures of Differentially Expressed Genes for Small Molecules

Set type: small molecule perturbation
Association: gene-small molecule associations by differential expression of gene following small molecule perturbation
Measurement: gene expression by microarray

Increased expression (97):
- AKAP11 (A-kinase anchoring protein 11)
- ITGB7 (integrin subunit beta 7)
- CYP1A1 (cytochrome P450 family 1 subfamily A member 1)
- ARHGAP35 (Rho GTPase activating protein 35)
- CACTIN (cactin, spliceosome C complex subunit)
- SATB2 (SATB homeobox 2)
- CYP26A1 (cytochrome P450 family 26 subfamily A member 1)
- PLD2 (phospholipase D2)
- ST7 (suppression of tumorigenicity 7)
- HFE (homeostatic iron regulator)
- RNGTT (RNA guanylyltransferase and 5'-phosphatase)
- LIG4 (DNA ligase 4)
- GSAP (gamma-secretase activating protein)
- PROS1 (protein S)
- ALDH3B2 (aldehyde dehydrogenase 3 family member B2)
- DTNA (dystrobrevin alpha)
- DBT (dihydrolipoamide branched chain transacylase E2)
- TRMO (tRNA methyltransferase O)
- ISG15 (ISG15 ubiquitin like modifier)
- CXCL8 (C-X-C motif chemokine ligand 8)
- FOXO1 (forkhead box O1)
- HNRNPL (heterogeneous nuclear ribonucleoprotein L)
- AHCYL2 (adenosylhomocysteinase like 2)
- PLK4 (polo like kinase 4)
- GRIP2 (glutamate receptor interacting protein 2)
- VIPR1 (vasoactive intestinal peptide receptor 1)
- OCA2 (OCA2 melanosomal transmembrane protein)
- IFI6 (interferon alpha inducible protein 6)
- IFITM1 (interferon induced transmembrane protein 1)
- EPM2A (EPM2A glucan phosphatase, laforin)
- TTLL3 (tubulin tyrosine ligase like 3)
- TRAF6 (TNF receptor associated factor 6)
- ATP7A (ATPase copper transporting alpha)
- SCN10A (sodium voltage-gated channel alpha subunit 10)
- NAAA (N-acylethanolamine acid amidase)
- FAM174B (family with sequence similarity 174 member B)
- SCD5 (stearoyl-CoA desaturase 5)
- IFIT1 (interferon induced protein with tetratricopeptide repeats 1)
- SSPN (sarcospan)
- DHRS3 (dehydrogenase/reductase 3)
- ZKSCAN3 (zinc finger with KRAB and SCAN domains 3)
- RTEL1 (regulator of telomere elongation helicase 1)
- GNB1L (G protein subunit beta 1 like)
- RAB3IL1 (RAB3A interacting protein like 1)
- IFT74 (intraflagellar transport 74)
- STYK1 (STY kinase 1)
- MAPK11 (mitogen-activated protein kinase 11)
- GMDS (GDP-mannose 4,6-dehydratase)
- HNMT (histamine N-methyltransferase)
- TM2D1 (TM2 domain containing 1)
- TRMT61A (tRNA methyltransferase 61A)
- PTGDS (prostaglandin D2 synthase)
- TADA2A (transcriptional adaptor 2A)
- DHODH (dihydroorotate dehydrogenase (quinone))
- PTGS1 (prostaglandin-endoperoxide synthase 1)
- ALDH1A3 (aldehyde dehydrogenase 1 family member A3)
- CYP1B1 (cytochrome P450 family 1 subfamily B member 1)
- VEGFA (vascular endothelial growth factor A)
- RRP1B (ribosomal RNA processing 1B)
- CRISPLD2 (cysteine rich secretory protein LCCL domain containing 2)
- PDLIM5 (PDZ and LIM domain 5)
- CYP1A2 (cytochrome P450 family 1 subfamily A member 2)
- PPT2 (palmitoyl-protein thioesterase 2)
- NR4A2 (nuclear receptor subfamily 4 group A member 2)
- ELF3 (E74 like ETS transcription factor 3)
- LOC647070
- FNDC3A (fibronectin type III domain containing 3A)
- CNNM1 (cyclin and CBS domain divalent metal cation transport mediator 1)
- SKIC8 (SKI8 subunit of superkiller complex)
- SH2B3 (SH2B adaptor protein 3)
- TNFRSF14 (TNF receptor superfamily member 14)
- PAFAH2 (platelet activating factor acetylhydrolase 2)
- CACYBP (calcyclin binding protein)
- ZFTRAF1 (zinc finger TRAF-type and ring finger containing 1)
- VPS53 (VPS53 subunit of GARP complex)
- TUBGCP3 (tubulin gamma complex component 3)
- RIGI (RNA sensor RIG-I)
- DAPP1 (dual adaptor of phosphotyrosine and 3-phosphoinositides 1)
- KLHL24 (kelch like family member 24)
- PRKAR2A (protein kinase cAMP-dependent type II regulatory subunit alpha)
- ITPR1 (inositol 1,4,5-trisphosphate receptor type 1)
- KCTD20 (potassium channel tetramerization domain containing 20)
- FUT6 (fucosyltransferase 6)
- SNED1 (sushi, nidogen and EGF like domains 1)
- APOE (apolipoprotein E)
- CRELD1 (CRELD disulfide isomerase 1)
- ZNF253 (zinc finger protein 253)
- DICER1 (dicer 1, ribonuclease III)
- IRF9 (interferon regulatory factor 9)
- KLF7 (KLF transcription factor 7)
- TTLL5 (tubulin tyrosine ligase like 5)
- EAF2 (ELL associated factor 2)
- MAFG (MAF bZIP transcription factor G)
- VAMP2 (vesicle associated membrane protein 2)
- OAS1 (2'-5'-oligoadenylate synthetase 1)
- SKP2 (S-phase kinase associated protein 2)
- RGS12 (regulator of G protein signaling 12)

Decreased expression (98):
ACTN4, ACTR8, AEN, AGO3, ASB7, BBC3, BICRA, C1orf115, CCDC88C, CCNO, CGREF1, CLSPN, CNKSR1, COQ3, CRABP1, CSAD, CSTA, CUEDC1, DNAJC17, EGR3, ELOVL4, FAM86C1P, FZD2, GLTP, GTPBP2,
H2AJ, HLA-J, HSPA1L, ITGA5, KAT2B, KRT15, LRIG1, LRRC49, LYPD1, LZTR1, MANEA, MATK, MTSS2, MYLIP, NAG18, NFE2L3, NLRX1, NPIPB15, NPY1R, NR1D2, OLFML2A, OPA3, PC, PDP1, PHC1,
PLIN3, PRICKLE3, PRRG2, RAB11FIP1, RAB5B, RABGGTA, RAD54L2, RASAL1, RPS6KA4, SDC3, SEMA4A, SGK1, SLC12A5, SLC26A6, SLC36A1, SREK1IP1, STARD13, STARD5, STEEP1, SUPT3H, SUV39H2, TAGLN, TARP, TICAM1, TIGD6,
TMA16, TMEM212, TNRC6B, TSPAN5, TSPYL2, TUBA3C, UBE2NL, VASH1, VCPIP1, VEGFB, WDR44, WRAP73, WWC2, XPNPEP3, ZBTB39, ZMYM1, ZNF280D, ZNF324, ZNF428, ZNF551, ZNF552, ZNF571, ZNF574
